Organism: Homo sapiens
Source: Enrichr library LINCS L1000 Chem Pert Consensus Sigs
Set type: genes differentially expressed after treatment with a drug or compound
Resource: https://maayanlab.cloud/sigcom-lincs/#/Download

Up-regulated or higher (246):
ACTN1 ACTN4 ADA2 ADAMTS5 ADARB1 AHSP AK4 AKAP1 ALDH5A1 ALOX5 ANKRD46 AREG AREL1 ARHGEF18 ASPN ATP10A BASP1 BHLHE41 BIK CACNA1D CAPN1 CCN2 CCN3 CCND1 CD93
CDC20 CDC42EP3 CDH1 CDS2 CENPB CHSY1 CLIC5 CLIP2 COL10A1 COL11A1 CRIM1 CRISP3 CRISPLD2 CRYBG1 CSNK2A1 CST1 DAAM1 DDRGK1 DHDDS DHRS2 DIPK1A DLC1 DMD DMTN DNAAF5
DNAJC6 DPEP1 DPYSL3 DST DUSP4 DUSP7 DVL1 E2F3 EED EFNB2 ELF4 ELOVL2 ENC1 ENTPD3 EPB41L2 ESF1 FAM171A1 FOSB FOSL2 GAS1 GATA6 GJA1 GLDC GLS GMNN
GOLGA8A GPSM2 GSDME HBD HEG1 HMGA1 HSD17B12 ID4 IER3 IGF1R IGLL1 IL20RA IMPDH2 INAVA INSR IPCEF1 IQSEC1 IRAK1 IRS1 ITGA3 JAG1 KAT6B KHDRBS3 KRT14 KRT16
KRT18 KRT23 KRT5 KRT7 KRT8 LAMC2 LDLRAD4 LEFTY1 LGALS3BP LGR4 LIMK2 LMNA LOXL1 LRIG1 LRRC40 LTBP2 LY75 MACF1 MAGED1 MAMLD1 MAP3K4 MAPK1IP1L MARCKS MCM4 MEIS1
MFAP5 MFHAS1 MICAL2 MMP7 MOK MYH10 MYH11 MYH9 MYO5C NAA50 NBPF10 NCAN NDP NOP56 NOTCH2NLA NPY NSMAF NUP133 NUP62 OLFM4 PABPC4 PANK2 PCNA PDGFRA PDLIM3
PFKFB3 PFKP PFN2 PHKB PHLDA1 PHLDA2 PILRB PKM PLN PODXL PPIF PPP4R1 PTGIS RAB3B RASGRP1 RBM15B RPL36AL RPL39L RPP38 RRAGD RRAS2 RRP12 RRS1 RSAD2 RUFY3
S100A2 SCGB1D2 SCGB2A2 SCRIB SEC24C SERPINA1 SERPINB5 SETD6 SFN SFTPA2 SH3BP5 SINHCAF SLC23A2 SLC25A37 SLC2A1 SLC38A1 SLC39A14 SLC39A4 SLC4A1 SLC7A1 SMAD3 SMG7 SMS SMURF2 SORL1
SOS2 SPAG1 SPON1 SQLE SQOR ST6GAL1 STARD7 STEAP3 STK25 STX1A SVIL SYNJ2 TAGLN TASP1 TBC1D4 TCEAL4 TCF4 TENM4 TIMM9 TKT TLE4 TMEM158 TMPRSS2 TNFAIP2 TNS1
TP53BP1 TREM1 TRIM29 TSPYL5 UCP2 USP22 VAV3 VCAN VCL VDR VEGFA VPREB1 WIPF2 WT1 ZBTB18 ZC3H4 ZER1 ZNF185 ZNF337 ZNF512B ZNF692

Down-regulated or lower (245):
ABHD17A, ACP5, ADAM28, ADGRG6, ALDH2, ANG, APOE, ATG3, ATP10D, ATP6V1F, ATP6V1G1, AZGP1, BAG3, BCL6, BEX3, BIRC3, BPIFA1, CALML3, CALML5, CALU, CAPN6, CAV1, CD164, CD36, CD52,
CD69, CD8A, CDH19, CDK5, CFB, CFH, CFI, CHAC1, CKS2, CLEC2B, CLEC3B, CNPY2, COA1, COL15A1, COL2A1, COL6A2, COL6A3, COL9A3, COMMD10, COXFA4, CPS1, CRABP2, CREG1, CRELD2, CRYL1,
CSRP2, CST6, CTSC, CTSK, CXCL13, CXCL14, CYBA, CYTL1, DAD1, DAZAP2, DDIT3, DDIT4, DERL2, DNAJA1, DNAJB6, DNAJB9, DNAJC7, DUSP1, DUSP11, EDN3, EIF5A, ELL2, ELOVL4, EMP3, ERBB3,
FBN2, FCGRT, FCMR, FMO5, FN1, FOXF1, GABRP, GALNT12, GANAB, GLCE, GLT8D2, GMFG, GNG11, GNS, GPC4, GPR37, GSN, GSTT1, GZMM, HACD3, HADH, HBP1, HERPUD1, HLA-DMA, HLA-DPA1,
HLA-DQB1, HLA-DRA, HLA-DRB1, HMOX1, HSPA1A, HSPA5, HSPB1, HTRA1, ICAM1, IFITM3, IFT20, IGFBP3, IGFBP6, IL27RA, IL6ST, ISCU, ITGAE, ITM2A, JCHAIN, KLHDC10, KLK5, LAPTM4A, LGALS8, LGMN, LHFPL2,
LMO4, LTB, LYPD3, MAGED2, MAGOH, MAP1LC3B, MAP2K6, MB, MCTP1, MDK, MFAP2, MGP, MIA, MMP1, MMP10, MMP3, MPC2, MPDZ, MRPL49, MYCBP, NAGK, NCK1, NDFIP1, NDN, NDUFA8,
NDUFB6, NDUFB8, NELL2, NFIL3, NFYA, NMU, OSER1, P3H2, PAPSS2, PCOLCE, PCSK1, PDIA3, PDIA4, PDPN, PENK, PHF2, PIK3IP1, PLA2G4A, PLP1, POLB, PPP2R5A, PRAME, PRKACB, PRKAG1, PRKAR2B,
PRKCB, PRODH, PRR15L, PSMB7, PSMB9, PSMD5, PTGES, PTGS2, PTP4A1, PTPRZ1, PXMP2, RAB13, RAC2, RAC3, RAD23B, RAD51AP1, RAD51C, RARRES1, RELB, RGS1, RGS2, RHEB, RYR1, S100B, S100P,
SCARB2, SCG5, SCRG1, SDF2L1, SEL1L3, SERPINA3, SERPINB9, SERPINH1, SFMBT1, SLC35B1, SPATS2, SPC25, SPINK2, SPINK4, SPON2, SRGN, STK32B, STMN1, STXBP1, SUPV3L1, TENT5A, TF, TFAP2A, TFPI, TFPI2,
TGFBI, TM2D1, TM6SF1, TMEM14B, TMEM208, TMEM59, TMT1A, TPD52L2, TRAPPC3, TSPAN13, TXNIP, TYMP, UBE2D3, UFD1, VAMP5, VAMP8, VIM, WIF1, ZNF586, ZNF652

Set: 2-BFI
